Organism: Homo sapiens
Source: Enrichr library LINCS L1000 Chem Pert
Set type: genes differentially expressed after treatment with a drug or compound
Resource: https://clue.io/

Up-regulated or higher (105):
- ZNF91 (zinc finger protein 91)
- NPAS2 (neuronal PAS domain protein 2)
- REG1CP (regenerating family member 1 gamma, pseudogene)
- CD44 (CD44 molecule (IN blood group))
- ATP6V0A2 (ATPase H+ transporting V0 subunit a2)
- FAH (fumarylacetoacetate hydrolase)
- CA12 (carbonic anhydrase 12)
- CMA1 (chymase 1)
- AIRIM (AFG2 interacting ribosome maturation factor)
- FOXC2 (forkhead box C2)
- GADD45A (growth arrest and DNA damage inducible alpha)
- UBE2C (ubiquitin conjugating enzyme E2 C)
- GPR107 (G protein-coupled receptor 107)
- APIP (APAF1 interacting protein)
- OXSR1 (oxidative stress responsive kinase 1)
- APOE (apolipoprotein E)
- RAI14 (retinoic acid induced 14)
- CRISP1 (cysteine rich secretory protein 1)
- AP1S2 (adaptor related protein complex 1 subunit sigma 2)
- IGFBP2 (insulin like growth factor binding protein 2)
- ALMS1 (ALMS1 centrosome and basal body associated protein)
- DNAJC1 (DnaJ heat shock protein family (Hsp40) member C1)
- ADAMTS7 (ADAM metallopeptidase with thrombospondin type 1 motif 7)
- ZNF287 (zinc finger protein 287)
- SLC35F6 (solute carrier family 35 member F6)
- CDC40 (cell division cycle 40)
- PSMG1 (proteasome assembly chaperone 1)
- ATF4 (activating transcription factor 4)
- KCNA2 (potassium voltage-gated channel subfamily A member 2)
- SKIC2 (SKI2 subunit of superkiller complex)
- DPM2 (dolichyl-phosphate mannosyltransferase subunit 2, regulatory)
- HEMK1 (HemK methyltransferase 1, mitochondrial release factors N(5)-glutamine)
- PLEKHJ1 (pleckstrin homology domain containing J1)
- IKBKB (inhibitor of nuclear factor kappa B kinase subunit beta)
- NR0B1 (nuclear receptor subfamily 0 group B member 1)
- BAP1 (BRCA1 associated deubiquitinase 1)
- NAXD (NAD(P)HX dehydratase)
- AURKA (aurora kinase A)
- HMOX2 (heme oxygenase 2)
- KIR3DL1 (killer cell immunoglobulin like receptor, three Ig domains and long cytoplasmic tail 1)
- IGFBP1 (insulin like growth factor binding protein 1)
- ABHD5 (abhydrolase domain containing 5, lysophosphatidic acid acyltransferase)
- APPBP2 (amyloid beta precursor protein binding protein 2)
- APBB2 (amyloid beta precursor protein binding family B member 2)
- EP400 (E1A binding protein p400)
- TADA3 (transcriptional adaptor 3)
- CENPS (centromere protein S)
- CETN1 (centrin 1)
- HSPH1 (heat shock protein family H (Hsp110) member 1)
- ATXN2L (ataxin 2 like)
- ARHGAP28 (Rho GTPase activating protein 28)
- ANXA11 (annexin A11)
- ABR (ABR activator of RhoGEF and GTPase)
- GOLGA1 (golgin A1)
- HCG4B (HLA complex group 4B)
- PDIA6 (protein disulfide isomerase family A member 6)
- ESRRA (estrogen related receptor alpha)
- TLCD3A (TLC domain containing 3A)
- ARHGAP35 (Rho GTPase activating protein 35)
- NRF1 (nuclear respiratory factor 1)
- GHR (growth hormone receptor)
- CCL18 (C-C motif chemokine ligand 18)
- CACNA1I (calcium voltage-gated channel subunit alpha1 I)
- FLAD1 (flavin adenine dinucleotide synthetase 1)
- P4HTM (prolyl 4-hydroxylase, transmembrane)
- CACNA1D (calcium voltage-gated channel subunit alpha1 D)
- DHTKD1 (dehydrogenase E1 and transketolase domain containing 1)
- AAK1 (AP2 associated kinase 1)
- ARHGAP33 (Rho GTPase activating protein 33)
- LEPR (leptin receptor)
- ASGR2 (asialoglycoprotein receptor 2)
- AKR1C2 (aldo-keto reductase family 1 member C2)
- CACNA1F (calcium voltage-gated channel subunit alpha1 F)
- ITGA8 (integrin subunit alpha 8)
- C11orf71 (chromosome 11 open reading frame 71)
- EN1 (engrailed homeobox 1)
- ALOX5AP (arachidonate 5-lipoxygenase activating protein)
- IL1R1 (interleukin 1 receptor type 1)
- ABHD2 (abhydrolase domain containing 2, acylglycerol lipase)
- BMP3 (bone morphogenetic protein 3)
- CFH (complement factor H)
- ACTB (actin beta)
- EDNRB (endothelin receptor type B)
- NR0B2 (nuclear receptor subfamily 0 group B member 2)
- SHTN1 (shootin 1)
- BAX (BCL2 associated X, apoptosis regulator)
- APMAP (adipocyte plasma membrane associated protein)
- CALCRL (calcitonin receptor like receptor)
- AVEN (apoptosis and caspase activation inhibitor)
- BTD (biotinidase)
- PRKCQ (protein kinase C theta)
- BRD3OS (BRD3 opposite strand)
- ANKRA2 (ankyrin repeat family A member 2)
- PRCP (prolylcarboxypeptidase)
- CADM4 (cell adhesion molecule 4)
- GSTT4 (glutathione S-transferase theta 4)
- DNAAF2 (dynein axonemal assembly factor 2)
- ZNF862 (zinc finger protein 862)
- IGHM (immunoglobulin heavy constant mu)
- HSPG2 (heparan sulfate proteoglycan 2)
- PTK2B (protein tyrosine kinase 2 beta)
- TRAPPC11 (trafficking protein particle complex subunit 11)
- IL17RC (interleukin 17 receptor C)
- DSG2 (desmoglein 2)
- CES2 (carboxylesterase 2)

Down-regulated or lower (34):
AAGAB, ABHD6, ARHGAP25, ASAH1, ASB4, ATF1, BABAM2, BAHCC1, CD4, CDH3, DRAM1, DTNA, FGA, FPGS, HAVCR1, IL13RA1, JADE2, JMJD6, KRT31, LDB3, LPGAT1, MAP4K4, MST1R, MTCL1, MVB12B,
NFIB, NOC2L, NR4A2, PARM1, RPAP1, RTN3, TRIM38, TSPAN6, VARS1

Gene list: CPC006 T3M10 6H-bi 2536-10.0
